# Carvedilol-50 uM in DMSO-Rat-Primary rat hepatocytes-1d

Organism: Rattus norvegicus
Source: Enrichr library DrugMatrix
Set type: genes differentially expressed in rat or human cells and tissues after a compound
Resource: https://ntp.niehs.nih.gov/drugmatrix/

Up-regulated or higher (282):
Aatf, Abcf1, Abhd2, Acd, Acsl4, Acta2, Acy1, Adh1c, Adprs, Alkbh3, Amfr, Anpep, Ap1ar, Ap2m1, Apoa5, Arfgap3, Arfrp1, Arl2bp, Arl8b, Armc10, Atf3, Atg101, Atp6ap2, Atp6v0b, Atp6v1a,
Atp6v1c1, Atp6v1f, Atp6v1h, Bax, Bckdhb, Bri3, Bsg, Bzw1, C13h1orf115, C1qbp, Camk1, Canx, Carhsp1, Casp4, Casp7, Cc2d1b, Ccdc22, Ccdc86, Ccl2, Ccng1, Cd14, Cd44, Cd63, Cdkn1a, Cebpd,
Cert1, Chac1, Chchd4, Ciao2b, Cib1, Clta, Cmss1, Cnn3, Cnppd1, Commd6, Commd8, Comtd1, Cox5a, Cox6a2, Creld2, Cstb, Ctsl, Cuta, Cxcl1, Cyb5b, Cycs, Cyp1a1, Dclre1a, Ddx27, Dennd5a,
Dnaja2, Dnajb9, Dnajc3, Dnase2b, Dnttip2, Dohh, Dot1l, Dpp7, Dsp, Dstn, Dynll2, Eef1b2, Eef1g, Eef2, Eif2s1, Eif3g, Eif3h, Eif4e2, Eif4ebp1, Enc1, Esam, Etf1, Fads1, Fads3, Fam32a,
Fam98a, Fbl, Fbxw11, Fkbp11, Fkbp1a, Gabarap, Gadd45a, Gadd45gip1, Gars1, Gem, Glmp, Glod5, Gpnmb, Grhpr, Grn, Gspt1, Gstp1, Gtpbp2, Hmga2, Hprt1, Hspa5, Hspb8, Hspbp1, Hspe1, Ipo4,
Itpa, Jtb, Klf4, Kpna3, Lamtor1, Lamtor3, Ldha, Lgals3, Lmbrd1, LOC100912041, Lrrc42, Maml3, Manf, Map2k1, Mgmt, Mrpl27, Mrpl53, Mrpl9, Mrps30, Mrto4, Msmo1, Mthfd2, Mvd, Nifk, Nme2,
Nop53, Npc2, Npm1, Nqo1, Nsa2, Nsun2, Ntmt1, Nudc, Nupr1, Oser1, P2ry2, Pacc1, Pdcd2, Pdgfa, Pdrg1, Pelo, Pfdn2, Phb2, Phlda3, Pip4p1, Pitpnb, Plekhb2, Plin3, Plpp5, Pmm2,
Pnpla2, Polr2g, Popdc2, Ppa1, Ppif, Ppp2cb, Psat1, Psma4, Psma5, Psma6, Psmd4, Psmd6, Psme3, Psph, Ptges2, Ptpn11, Pum3, Ran, Rbis, Rbm8a, Rbpms2, RGD1565157, Rheb, Rhog, Rnasek,
Rnf10, Rnps1, Rpl10a, Rpl12, Rpl21, Rpl23, Rpl29, Rpl32, Rpl6, Rps10, Rps11, Rps15, Rps17, Rps20, Rps3a, Rps5, Rps6, Rpsa, Rraga, Rsad2, Rsl1d1, Rwdd4, Sars1, Sat2, Sdf2l1,
Secisbp2l, Serp1, Sft2d1, Sft2d2, Slc17a5, Slc3a2, Smad5, Snrpb, Snrpel1, Sod2, Spns1, Ssr2, Stk10, Stmn1, Sumo3, Tacr1, Taf6l, Tap1, Tars1, Tceal9, Tcp1, Tecpr1, Timm10, Timm8a1, Tmbim6,
Tmed2, Tmed7, Tmem11, Tmem147, Tollip, Tpm4, Tprg1l, Trappc2l, Trir, Txndc12, Uap1l1, Ube2b, Ube2f, Ubl4a, Ubqln1, Ubxn6, Use1, Usp18, Utp3, Vdac2, Vegfb, Vps11, Vps29, Wars1, Wbp2,
Wdfy1, Wdr12, Yars1, Ybx1, Ybx3, Ypel3, Zfp219

Down-regulated or lower (318):
Atp5mc2, LOC100125365, Ccl6, Srsf11, Tln1, Pgls, Itih3, Psmb10, Psme2, Cldn3, RGD1564906, Swi5, Ostf1, Upb1, Arpin, Ugdh, Dcakd, Cavin3, Hrg, Pah, Egln3, Rps19, Havcr1, Urod, Map2k5,
Azgp1, Calm2, Rnls, Cyp26b1, Mif, Adtrp, Park7, Lcn2, Urah, Hmox1, Sod1, LOC685548, Slc16a3, Ldhal1, Ptgr1, Dynll1, Selenop, Aldh3a2, Jun, Psmg1, Naxe, Cd302, Fabp1, Ywhah, Lsr,
Cxxc5, Msrb1, Gsta2, Cyp2c6, Mal2, S100a16, RT1-Da, Cd74, Snw1, Gc, Cyb5a, Mgat1, Apoc1, Slc4a4, Hp, Rida, Dpp4, LOC120101643, Pdk1, Mxd4, Col18a1, Mrps33, RGD1561181, Apcs, Fabp7,
Gstt3, St3gal6, Uqcrh, Cyp2c22, Acaa2, Selenbp1, Dhrs1, Hadh, Slc40a1, Avpr1a, Clu, Cdh1, Cyp2e1, Cryab, Srrm2, Bach1, Arl6ip5, Serpinb9, Apoa1, Sorbs2, Cpb2, Slc22a18, Rhoc, Plbd2, Plat,
Pts, Proc, Wfdc2, Vmp1, Tsku, Tspan3, Tgm2, Mterf4, Dram2, Cnp, Emc3, Glul, Itm2c, Hmgn1, Mpnd, Mrpl18, C4bpa, Pnrc1, Mrpl17, Tbca, Tm4sf4, Tram1, Akr1a1, Cav1, Haao,
Khk, Orm1, Ephx1, Calm3, Rarres2, Pgk1, Agrn, Plpp2, Aif1, Tle5, Wdr1, Myadm, Creg1, Pyroxd2, Mtarc2, Slc39a4, Nfe2l2, Txn1, Nme3, Puf60, Selenow, Pkdcc, Dus1l, Ubl3, Tmem14c,
Lamtor2, Sparc, Gstm1, Gsta3, Rbbp7, Apoa2, Nedd8, Trap1, Tsen34, Iftap, Cxcl9, Slc38a3, Gclc, Spp2, Rexo2, Baat, Anp32a, Erp29, Ube2g2, Mfge8, Auh, Pfdn1, Rbp1, Higd2a, Hikeshi, Tes,
Rab17, Tpt1, Plaat3, Gamt, C9, Serping1, Cidea, Hcfc1r1, Ppfibp1, Tmem223, Churc1, Dio3, Pgam1, C1qa, Cxcl16, Stmp1, Selenof, Serpina3c, Lias, Acadvl, Osbpl9, Ctnnal1, Tubb4b, Hnrnpm, Fam120a,
UGT1A6, Nipsnap3a, HSD3B, Hnrnpa1, Wdr83os, Sox4, Myh9, Serpina10, Pnp, Usp14, Enpep, Rnase4, Trak2, Sptbn1, Pgrmc1, Pigr, Tmem176a, Ilk, Decr1, Cbr4, Gbe1, Lyplal1, Vkorc1, Tubb5, Tspan31,
Vps9d1, Mpc1, Gda, Lurap1l, Tmem205, C1qb, Cyp3a18, Ugt2b15, C1qc, Flna, Egln1, Cdh17, Cr1l, Serpina3m, Maob, Apoe, Plcg1, Lhpp, Psmd5, Csrp1, Vim, Ugp2, Tagln, Atp5f1a, Vps25,
Bcap31, Adora3, P4hb, Btbd2, Akr7a3, Fbxw5, Slc25a3, Cideb, Rpl39, Nlgn2, Cyp4f6, Alg5, Mgst1, Eci3, Kank1, Prdx1, Tyrobp, Sult1a1, LOC100910973, Fth1, Abcb11, Rnf128, Alad, Txndc15, Cyp3a23-3a1,
Fam162a, Ppdpf, Pdlim1, Serpina3n, Ca3, Nedd4, Vegfa, Atp5f1c, Sh3bgr, F10, Sdhb, Ptpn21, Prdx2, Hsd17b6, Acta1, Tst, Pkp2, Stap2, Alb, Yipf1, Tagln2, Pabir1, Pon1, Bnip3l, Pdlim5,
Trappc1, Cfi, Pecr, Babam2, Vtn, Hmgn3, Psme1, F5, Reln, Isg20l1, Atp5f1d, Pdia3, Srd5a1, Nit1, Ddi2, Ang, Itih4
